Organism: Homo sapiens
Source: Enrichr library LINCS L1000 Chem Pert Consensus Sigs
Set type: genes differentially expressed after treatment with a drug or compound
Resource: https://maayanlab.cloud/sigcom-lincs/#/Download

Up-regulated or higher (246):
KDM7A, HPR, MED24, TPM4, SCN3A, TXNDC9, ZBTB20, CXCR4, MTERF3, OLFM4, MGP, MAOB, SLC47A1, TNNC2, IGFBP6, AGL, PDE4DIP, BANK1, ABCB4, FCER1A, ANKRD10, ZNF586, GZMB, CDO1, SEL1L3,
MED21, RBP1, PHLDA1, GPR18, C1S, GABRP, PLOD2, ID4, LCK, CTPS1, OLR1, MRPL15, CHI3L1, RNF43, DNM1L, UGCG, ARPC1B, GLUD2, HOXA10, YBX3, ALOX5AP, HBD, AMACR, NOC3L, MCOLN1,
CRYAB, PAGE4, GLIPR1, GNLY, PCSK1, POP4, MYL1, SDC2, RPL10, SNX10, MEOX2, CDC20, CD52, NRIP3, BLM, TMEM158, PHLDA2, F12, WNT5A, SLN, FIS1, SERPINB5, TRIB2, DSTN, ITGBL1,
NOP2, SS18, ABHD2, KLHL41, PTCH1, PDAP1, ALCAM, CYP3A4, PCLAF, TRIM37, IGSF6, CFB, SLC5A6, SERPINA3, ACTA1, CKM, CXCL11, CD247, CPB2, ENO2, CYP27A1, LEPR, TF, FHL1, ELAVL1,
CCL5, COG5, P2RX5, ZKSCAN1, DNTT, RAI14, GINS2, MME, TM4SF1, CCN2, CD9, MMP12, CCNA2, BRIX1, CCDC86, FABP7, TENM1, PTPRN2, CXCL13, BAG3, ACP5, CD58, CD59, CD177, TYMS,
GTF2I, MYBL1, SRSF1, ITGB2, PAXIP1, RAD23B, APEX1, NFATC3, PDE8B, GNPTAB, SOX9, SRC, IDH3A, FEN1, AZGP1, HOXC10, COPS7A, LTF, UGT2B4, CST7, SIRT3, CDC25A, IRF8, CAMK2N1, C1R,
GC, VAV3, JCHAIN, MYL2, LEF1, LBP, GOLT1B, FOXD1, CCR5, MYH2, MYBPC2, PRPF19, TMEM106C, POLE2, RNF146, TRAF5, RAC2, FPR3, MSMB, GHR, IGFBP2, TFF3, ZNF146, HSD17B6, PTMS,
CHI3L2, PPP1R3C, CUX2, NIP7, PREB, DEPP1, CLU, DCUN1D4, ATP6V0E2, CD2, MMP7, FBXL14, POLR2J2, APOD, TRPS1, RAB29, CYP3A5, CCDC91, HMGB2, LPL, BIN1, SCRG1, HNMT, CTSW, PRC1,
ARMC1, PUF60, LMNB1, PCOLCE2, NUP37, AKAP1, MT1M, ARHGEF9, NR2F2, MCM6, DRAM1, HSD11B1, MAMLD1, NCF4, PGGHG, HIRA, PRR7, NDRG4, DCXR, LYZ, NUSAP1, NNMT, KLK12, RBM34, ARMC8,
RNF128, TTN, KLRK1, PROM1, PRF1, ZIC1, LMO4, MAP7, CFHR4, BAG2, MEAF6, STK38L, GSAP, NLGN1, PLBD1, BAX, TPM2, CHRNA1, MT1E, CYP2E1, GZMA

Down-regulated or lower (246):
ACAA1 ACKR3 ACOX2 ADD3 ADGRF5 ADGRL2 ADGRL4 AFP AGR2 AGTPBP1 ALDH6A1 ANK3 ANKRD11 APOLD1 AQP1 AQP3 AREG ARHGAP29 ARHGEF40 ARMCX2 ASPH ASPN ASS1 ATF3 ATP1A1
BPHL BTBD3 CCNG1 CD200 CD55 CDH1 CDKN1A CDR2L CHAC1 CHN1 CHST1 CLEC11A CLEC2B CLINT1 CNIH1 COL10A1 COL11A1 COL14A1 COL15A1 COL18A1 COL4A5 COL5A2 COL6A1 COL6A2 CP
CRABP1 CRISPLD2 CRYBG3 CSRP2 CTSV CX3CR1 CXCL8 CYCS CYFIP2 CYP4B1 DAAM2 DDIT4 DEFB1 DEPTOR DHRS2 DIAPH2 DIP2C DLK1 DTX4 EDNRA EFNA5 EGFL6 ELF1 EPCAM EPHX1
EPYC ERLIN2 ERP44 F13A1 F2RL1 FAM13A FAM171A1 FBXO2 FCGBP FNBP1 FOSB FTH1 FZD6 GAA GALC GALNT2 GAS6 GAS7 GCH1 GLT8D2 GNAS GNG11 GPC3 GPR143 GPX3
GREM1 GSTM3 GSTZ1 GULP1 HAL HBB HEPH HGF HMGN3 HMOX1 HOXD1 HSD17B2 HSD17B4 HSPG2 HYOU1 IFI44L IGF2BP3 IGSF3 IKZF1 INA INAVA INSR ITGA3 ITM2A ITM2C
JUP KCNJ2 KDM6A KDR KIF13B KLK8 L1CAM LAMP5 LIMCH1 LOXL2 LRRC17 LRRFIP1 LY75 MAFB MAN2A1 MARCKS MDK MECOM MEIS1 MFAP4 MKNK2 MRPS2 MSLN MUC16 MUC4
MYH11 MYLK NDNF NID2 NINJ1 NLGN4X NMRK1 NPTX2 NR4A2 NUAK1 OLFM1 OLFML2A OLFML2B OLFML3 P2RY13 PAEP PCDH17 PDE10A PDGFRL PEG3 PELI1 PELI2 PER1 PIP PLAT
PLLP PLS3 PLTP PLVAP PLXDC1 PLXNC1 PTBP2 PTGER3 PVALB RAB11FIP1 RAB25 RAP2B RAPGEF5 RBKS RBM47 RBPMS RGS5 RNF144A RRAGD RRP12 RYBP S100A11 SARAF SCPEP1 SDC4
SERPINA1 SFRP1 SHC1 SIK1 SLC16A5 SLC31A2 SLCO3A1 SLIT3 SNAI2 SPARC SPATS2L SPINT2 SPRY1 SQSTM1 SRD5A1 SRPX SRSF6 STAR STC1 TCIM TENT5A TFPI TFPI2 TFRC THBD
THBS2 TIMM9 TJP3 TMEM255A TMSB15A TNFAIP3 TNFRSF10B TOB1 TPPP3 TREM1 TUBB2B TXN TYRP1 VILL WFDC2 WIPI1 WT1 YPEL5 ZDHHC11 ZNF165 ZW10

Set: Saclofen
